Organism: Homo sapiens
Source: Harmonizome dataset LINCS L1000 CMAP Chemical Perturbation Consensus Signatures
Set type: small molecule perturbation
Association: gene-small molecule associations by differential expression of gene following small molecule perturbation
Measurement: gene expression by L1000 assay

Increased expression (215):
RPP38, MICAL2, LIMK2, CCND1, PILRA, DOK4, RPL39L, LILRA3, ZNF692, P2RX1, WASF3, CEP170B, MYT1L, MAMLD1, NR1D2, USP25, ESF1, LILRB2, SQOR, STARD13, BAHCC1, LRRC8D, H2AZ2, NOP56, PRND,
USP8, AKT3, PARP6, BTBD1, SLC23A2, WT1, LSR, CREB3L1, NLRP3, PAWR, RTF1, MACROH2A1, AGRN, PLS1, COL10A1, CADM1, PCBP3, OSBPL10, GPSM2, CSDC2, RPS24, CHST1, CACNA1D, PPCDC, CMAHP,
SLC2A1, MYO5C, ATP10A, TNPO2, MOK, KAT6B, NPTN, KCNAB2, COL11A1, TFDP1, NEUROD6, ERBB4, SCRIB, RPL27A, CTIF, PTGDR2, TNRC6B, FGFBP1, MST1, CCDC51, GLS2, RPH3A, SOCS2, PDS5B, ACYP1,
KCNJ8, ADGRE3, DENND3, IFFO1, NTM, SEC61G, IRS2, JCAD, SH3PXD2A, GATA6, ZNF444, GMEB1, GGA1, FRMPD4, TREM1, TLE4, LHPP, LARGE1, FANCI, KCNB1, ENTREP2, MGAT3, KHDRBS2, CRLF2, H1-0,
MFHAS1, MRPL57, RPL39, SHFL, ERG, RSAD2, MRPL4, PRMT2IP, RPSA, PLN, SORL1, KLC2, NUP133, MYH9, KIF3A, ZNF337, THOC7, MFAP5, SIRPB1, INHBA, RASGRP2, VAV3, KIFC3, TMEM151B, RHO,
SPIN1, ATP11B, SCN3B, INTS11, MAPKBP1, FRY, SLC35D1, SNX27, REXO4, SLC66A2, VPREB1, AP3D1, SLC31A2, GTPBP3, ZNF277, KLHL9, RUSC2, TOR1A, RAB20, AKAP9, RPL27, GPR4, DVL1, EVL, TTYH1,
CAMK2A, HMHB1, SPON1, ECSIT, ZBTB18, SCAI, SERPINI2, DOCK4, PPP2R2B, FAM174C, GAB2, C2CD2L, DIPK1A, ZC2HC1A, COX5A, SLC38A1, ADAMTSL3, ADAP1, KRT8, RPLP2, AMBRA1, POLH, STIMATE, MTA1, PIN1,
CSPP1, DGKI, DEPDC5, CACTIN, UBE2J1, THOP1, CCDC69, TMPRSS5, SLC8A2, CPSF1, TERT, CRYGD, CDK18, TCF20, NUDT11, GABRA5, LILRB3, DCUN1D2, DSG2, ADGRE2, HES1, DFFB, FH, BCL2L2, THY1,
FCHO1, PMS2P3, SHISAL1, STK4, CFL1, RPS21, FZD4, PGAP4, GPR22, TCF7L2, GAD2, TLE5, KCNN2, NR1I2, DOK5

Decreased expression (220):
MDK, KAZALD1, DNALI1, MAGED2, PCOLCE, MAP2K6, PRDM13, ECH1, ECI2, PPP2R5A, ATP6V0E1, FN3KRP, LAGE3, EMP3, TPK1, PRAME, GOSR2, HLA-DMA, STX18, GSTT1, STK39, SRPX, MAF, EFEMP1, VPS45,
ACVR1, CRTAP, DCTN5, IL11RA, CST6, KLHL36, PSMB1, SERTAD3, PLOD1, LAMA1, KRT33B, NUP88, CIDEA, GAD1, SERPINB6, ARMCX6, RPA2, H2BC5, CXCR4, HS3ST1, CD63, ZKSCAN8, MSX1, ATP6V0A4, PRKAB1,
GAGE1, IL6ST, TLE3, CRABP2, RSAD1, VIM, CXCL14, MKLN1, HCP5, IL27RA, TMEM208, WIF1, PLP2, CLEC3B, CTNS, PDCD6, BLVRA, CYTL1, ADAMTS9, HARS2, DLX6, PPIH, PARL, APOE, CYP1B1,
SUSD5, NDUFB11, GNAT3, RRP8, EN2, GPD2, SERPINA3, MREG, ROBO1, DHX8, PFDN5, POLR2H, ATP6V1F, TCN2, FGD1, SUOX, EMC1, RNASE1, PSEN2, ATPAF2, SCAMP3, CTSC, IGFBP6, PIAS3, DCLRE1A,
HLA-C, FGFR1, HLA-DRB6, SNX13, PRKAG1, UBE3B, UST, NEK11, H2BC9, MARCHF6, PCOLCE2, B4GALT3, MEAF6, USP21, NOD1, ADAT1, UBAP2L, ZNF76, GOLM1, SLC35A1, CDKAL1, MCOLN3, RAN, TIMP4, TNMD,
ANK2, HFE, DAB2, DERL2, IST1, MARCHF1, TENT5A, FZD10, HDAC1, SEMA3E, UBE2L3, CFI, TSN, HSDL2, SIX2, CHRNA9, SCARB2, BIRC3, SLC25A20, CITED1, TPBG, ARFIP1, ACSF2, SLN, VKORC1,
ARHGEF5, NELFE, COA1, NCBP2, ADGRL3, RNF5, ITGA10, DUSP14, H2AC13, NPTX1, EPS8, ADAM28, ABCF3, CFH, EPB41L5, LEPR, SPINK5, MPV17, PCGF2, CRY1, TMBIM6, FGF2, CDK5, CNTN5, PDCD2,
NRN1, DNAJC10, NPFFR1, TUBB2B, PAM, CSRP2, MANEA, EDC4, HCN4, BZW1, HMGN3, PHF10, ELMO2, THBS3, TRIM45, ARNT2, TOR3A, GNPDA1, STK32B, DLX5, LRRC8B, NTRK2, TCIRG1, TMT1A, DCTN3,
PIGT, COLGALT2, KDM4D, VAMP3, ATP4A, COL13A1, NELL2, GABRP, MRS2, PYHIN1, NAA11, PHYH, HSPB8, SH3BGRL3, TFPI, TXNRD3, CRIP1, ALDH3B2, FYN, H2BC14

Set: BRD-K06500446
